GSE248769 1 V 0 SORAFENIB HUMAN
Homo sapiens, Enrichr library RummaGEO DrugPerturbations 2025

Study: GSE248769
Set type: genes differentially expressed after treatment with a drug or compound
Resource: https://rummageo.com/

Up-regulated or higher (993):
ALDH3A2, TTC1, BCAT1, OTUB1, RNF130, FAM168A, NR1D2, GABARAPL1, HPS5, PELI2, HOXD13, CKAP5, SLC26A2, CAVIN1, FERMT2, CUL4A, SNX24, MAN1A1, LRRFIP2, IGSF3, GLMN, DENND5B, HES2, FOXL1, DOK4,
ADPGK, KIF20B, GPBP1, FARS2, DLGAP4, PRRT1B, WWC3, GULP1, MEIS2, FBXO9, ATP11A, PTDSS2, OLFM1, SPECC1L, ALDH1B1, SYNM, FBLN5, TRIM16, FRMD6, ASAP2, CYFIP1, CTDSP2, PHF10, IL15, TRAF4,
SLC41A2, ACTN1, TAB3, CPNE1, H4C15, CYP1B1, RND1, DENND5A, CAMK2N1, TAGLN, ZNF114, WASF1, OSGIN1, SMC4, NCAPG, KCNQ1, ZFR2, SSH1, GSN, ADNP, TIAL1, PEAK1, AMOTL2, JADE3, HIVEP3,
ARL4D, MYL12B, UNC5B, NCAPD2, ANK1, PBX3, OSBPL10, FOS, RNF213, TRIM23, MIX23, TFE3, IGF1R, COL2A1, GRK5, KLHDC7A, SERPINH1, SLC6A6, ATP5MC2, SLC48A1, KDM6A, NELFE, HSPA12A, LPIN1, MAFG,
NAGA, ZBTB18, OTULINL, FN1, GSTM1, WNT11, FZD5, MED14, CLPX, BCL9L, DLAT, MED20, MSI2, ATG9A, TUBB6, PPT2, CALHM3, RNF149, MDGA1, C11orf98, CHGA, ENDOD1, NCOA3, SMCR8, EIF2S3,
DMD, PRR5, EIF4E, FAHD2B, WARS1, EMC6, MATN3, MANF, DLG5, C3orf18, NCR3LG1, CHRNA9, ATG101, SRSF8, HEBP1, MTERF1, EPHB2, CPE, PDK4, NPTX1, TNXB, DERL2, MSL1, BMP2, SMAGP,
KRT9, PITPNC1, DNMBP, PPP1R15B, DNAJB2, MSRB3, PFN2, TPM1, OGFR, PSIP1, DIP2B, MYLK, UBASH3B, DOCK11, FUNDC2, PMEPA1, CLMN, FSTL1, MKX, PRCP, XXYLT1, EPC2, SGK1, SERTAD2, TOMM22,
BLVRA, DNAJC22, KIF23, FOXP4, CLCN4, RASD2, PPP4R1, USP9X, PFKP, MPRIP, HOXB3, PCBP2, PYGO1, TUBA1A, BCOR, STK25, CELSR2, PTGES, RALGAPB, CLPB, SNX21, LMNB2, SEMA3D, APOL1, PPP1R9B,
ZDHHC3, PARL, TMEM37, FLCN, SLC35B4, LATS2, GOLT1A, SLC6A15, TMPO, INO80B, PCID2, RAP2A, HTRA2, STX18, RBBP7, HARS1, DDX17, ALPP, RIPK4, TOGARAM2, POLA1, SYCP2, ZFAND2A, TFIP11, SECTM1,
TTC33, KCTD7, ABHD16A, NQO2, SLC67A1, EPS8L3, BCORL1, IWS1, TIMM10, ANXA3, TMEM120A, TRABD2A, TCP11L1, MAPRE1, BBOF1, SYNJ2, ENTREP1, HMGCR, IFIT1, PROM2, CAMLG, PNMA2, ENTREP3, ERBB3, RAB20,
CTSA, RNASE7, TEAD4, GPR35, HERC4, SPPL2A, PPM1G, BMPR2, ARRDC4, HIPK2, TMEM139, SLC35A1, DYNC1H1, SMARCD3, ITGB1BP1, ZNF831, ZYX, LSG1, RPAP1, MGAT4A, IGF2BP2, PTBP2, PTPN12, SLC25A43, ARSD,
BLOC1S1, KRT81, LGALS1, RHBDD2, MYEOV, CYP26B1, FN3K, IL4R, MYO1G, SLCO2B1, C13orf46, SCARA3, SLC7A7, TSPAN3, TLE2, SOCS2, S100P, RAB22A, DPEP1, LTA4H, MAP1B, GXYLT1, TMEM41B, EPB41L1, MED13L,
IFRD1, CGN, TINAGL1, EPN2, ANKS6, RNF145, HDGFL3, KAT2B, HTRA1, GPR39, UAP1L1, MMP17, CELF2, HEXA, CDC42BPG, FEM1B, SPHK1, PAPOLA, LIMS2, MFAP5, TMX2, SLC20A1, AURKA, ITGA3, AFAP1L1,
PTCH1, CLTB, UBE2H, KRT13, SERTAD4, ZFP57, TNNT1, BCL2L1, CFB, XPC, C6orf62, UBE2K, IGFBP7, TRNP1, C1QTNF6, DIDO1, NFATC2, MKI67, SLC43A3, MYO1E, UTRN, YAP1, DIO2, ZNF664, BMP6,
C12orf57, ATP2B4, RORA, CDC42BPA, DDC, ASXL1, VDAC2, PTGES2, SRXN1, FGFR1, TRMT5, DUSP2, CLU, ARHGAP31, KRT18, PDZD4, SESN3, AP1S2, DLGAP2, PHETA1, MBOAT1, TXN2, POLR3G, SPTBN1, TRANK1,
SMAD4, USP2, PIR, THAP7, BEGAIN, PROCR, AKT3, PPP3CA, CYBRD1, SLC16A5, TUBG1, WNT9A, C12orf75, THEM4, RARG, NXPE3, NKX2-5, S100A10, TASOR2, CREBZF, CBL, CXorf38, MPDU1, HPCAL1, MTHFD1L,
APEX1, NDUFA6, MMP2, SRGAP2, SATB2, MARK3, RNF7, PRELID3B, DCLRE1A, ADAM12, MORC4, CS, KDM3B, PPP2CA, ITGA5, STRN3, OGDH, MAPKAPK3, SSBP1, GRAMD1B, LTBP3, VARS2, DBN1, ZC3HC1, KLF13,
KCTD20, GAS2L1, STK38L, EYA1, IGFBP6, PRKAG2, GAB2, TEX264, CDHR5, CCDC85C, COL9A3, TTC9, SPTLC2, FLNA, NUAK1, APH1B, PLAAT3, ARHGEF25, GRTP1, KRT8, HOXA7, TLN1, IRS2, TRIM29, AKAP12,
WSCD1, SLC43A1, CCDC88A, CSF2RA, KRT80, SMAD9, PER1, EIF1AX, KIF20A, FBXL3, ATP7B, NAT8, POLR2J, FAM89A, ABCB6, NSA2, HERC5, IKBKG, GABPB1, FOXC2, FOXD1, HCCS, SLPI, EPAS1, SMAD6,
PDLIM1, MGAT5, PLEKHA7, PCGF5, DDX23, SOX12, DNAJC14, ABI3, SERPINB6, SEPTIN10, ITPK1, TBX18, PTGR1, POMT2, CCDC43, SGK3, SMIM29, PTPRU, ERBB2, CUL4B, ATP2A2, UBE2L3, PIP4P2, PCNX1, NGDN,
EIF3F, NHS, LOXL2, DNAJC13, HPS4, KIFBP, CACNG6, DYSF, DHRSX, TSHZ2, FOXC1, MAGEB2, RIMBP3, AFAP1, OLFML1, WWC1, RPSA, VSIG10, ZMAT2, C11orf86, ARHGEF4, IMPDH2, TMTC1, ID1, POMGNT2,
DTX4, VAV2, UQCRC1, TEAD1, PFDN5, PHB2, TNFAIP8, POLR2H, PTPRM, SNRK, AHNAK2, NECTIN2, MYO1A, DYRK2, ANPEP, GNA13, NCBP2, SEPTIN11, PLP2, AREL1, TCF12, BCCIP, HLA-F, TMT1B, CARHSP1,
TRIM44, NEMP1, ZNF483, AKAP17A, RHEBL1, NEO1, CACUL1, NREP, IGFBP4, PIK3C2B, DBNDD1, CBX1, GK, NFIX, ATP8B2, IFIT3, HSPA9, KCTD6, CNN3, CCDC12, PPARG, INHBB, PPM1L, CD9, PLAAT2,
TACR1, CSNK2A2, TXLNG, ZNF219, SHLD2, SHISA5, OLFML2A, SLC4A2, SLC27A4, MBOAT2, MSX1, DDX41, PACS1, CDPF1, RNF14, ABHD17C, TLCD2, PRKX, DPM1, DUSP12, MADD, SV2B, GABBR2, RIMKLB, DENND11,
NAP1L1, PPP2R2C, CHST15, SYT12, EVL, SLC12A3, ERLIN1, CLPTM1L, CD99, HOXA3, MDM2, HNRNPA0, DGKA, ZFYVE19, MAMLD1, NUP43, PDLIM2, CELSR1, SVIL, B3GNT5, GCLM, TMEM11, INPP4A, NFATC1, NES,
ID2, GLCE, CSRNP1, MORN2, GORASP1, MTUS2, LAMB3, IFIH1, CYP4F3, ACOT9, STIM1, KAT14, IDH3A, ZNF891, HTATIP2, ANKRD33B, DRAM1, SLC41A3, DCPH1, RIBC2, TLE3, TP73, DAXX, FLVCR2, NUP153,
SYT17, ATP1B3, RAB31, KPNA1, LAPTM4A, NEURL1, H1-0, E2F6, TRERF1, FKBP10, ACVR2B, PAPSS2, CRABP2, DYNLT3, MID1IP1, JDP2, CLIP2, DGKD, CNPPD1, GDPD5, NCAPH, GPS1, CTIF, FAM43A, PPARGC1B,
RPRD1B, GNAS, TMEM94, LIMK2, GCNT3, TCTN3, ZFTA, PXDN, RTN4RL2, CRACD, LRRC1, PSMA6, NHLRC2, NELFCD, CILK1, KRABD4, C14orf132, PDK3, BIN1, VSIR, ANXA8L1, GPAT3, CHML, SFRP1, PLCD3,
GATA2, ZNF548, MTNAP1, NACC2, TSPAN14, CDK8, ACSL3, STXBP1, POGLUT3, TINF2, DHX30, CDH2, MEST, SLC38A1, SLC25A2, ATP5MJ, RPUSD3, ACSS1, SLC25A37, FUNDC1, SAT2, FLOT1, CHPT1, LYPD6, CDIN1,
PLXNA2, STX2, DCP1A, ABCC3, NRAS, RAB12, MRPL51, GALNT6, AP3S1, NDRG3, NHERF1, DDX46, CEMIP, UNKL, LAMA1, MEIS3, UBXN2A, ATG12, C17orf67, AIFM2, SLC25A29, SHISAL1, MAMDC2, NCOR2, LPCAT1,
AMIGO2, SHB, DOCK3, WT1, TMED7-TICAM2, COMMD9, ARRB2, AGPAT2, PDHA1, TRAPPC13, DHX33, FGF9, FJX1, ARID2, NAA38, PPP2R5B, PERP, CTSC, AFDN, MIURF, STC1, BCL2, CHORDC1, HNF1A, RESF1,
PLEC, TSC22D1, SETD7, CDC14A, SEPTIN5, LGALSL, SPARC, TMEM47, TBC1D1, SLC12A8, TAF9, ERC1, TMSB4X, COA3, SFMBT1, COL5A2, CHST10, SNRPB2, PMVK, CELF1, COQ3, MYBL2, LMBR1, SAP30L, KLHL23,
AGAP1, TGFBI, GSTT1, CTSZ, SLC25A45, HSPA1L, PAX6, CLSTN1, CNNM2, AHNAK, LIMA1, CRMP1, BRD8, SMC1B, ALG9, MRPS5, TNFAIP1, CYTH1, ZZEF1, REXO2, NOTCH3, HMOX1, DEGS1, ST6GALNAC2, MAP4K4,
WASHC3, CD59, CASK, HMGCS1, PSMC2, ADGRB2, BCL11A, KYNU, ERH, SLC6A19, SLC25A6, MEIOB, KIAA1549, SLC39A6, PTPRS, BCL2L11, MRPL52, AXL, ERGIC1, AARD, TUBA4A, RBM17, MXRA7, HIP1, LHX2,
TBC1D8, HUWE1, PPP2R1B, ATP6AP2, CEBPA, BHLHE41, LRRN2, LRP11, SLC29A1, FLNB, KCNK3, KMT5B, CAPRIN2, TGFB1, STRADB, KRT17, PPM1B, PCBP1, RMI1, FBXW10B, DDR1, DSTN, HIGD2A, DSE, ARSL,
DDX3X, MTG2, ITGB4, IFI35, JOSD1, TAC4, SRGN, VTI1B, MAP3K11, APOL2, CPT1A, CREG2, CDR2L, ELFN2, CEP55, PSMA4, GSTM3, HIC2, SERPINB1, PHOSPHO1, ZBED1, MYL9, POLK, SLCO3A1, TRPA1,
MLC1, MRPS16, CCDC51, AJUBA, TIMP2, SH3BP5, ACACB, OASL, DHX40, P2RX6, CYSTM1, MED13, CSPG4, COMMD2, SEPTIN6, IRF6, SLC16A2, QNG1, STARD3, GTF3A, CD2AP, CHSY1, ETV4, GAPVD1, AKAP13,
ARHGAP11A, RAB30, ABHD4, TACC2, TALDO1, EFTUD2, MAGEA1, EMC4, DSPP, RFX3, GTSE1, GAL3ST1, ETV5, MFAP1, PLEKHG4B, MTFP1, SPATS2, DSC3, CASP9, HSPD1, NTSR1, HLTF, PPFIBP2, EVC, JARID2,
IPO7, OFD1, PXYLP1, CD24, JMJD1C, OXSR1, STARD4, SKIL, SIK2, KIAA0319, INTS6L, KCNN4, SH3BP4, DLK2, HRNR, ROCK2, ZCRB1, SRGAP2C, BAG2, SGMS2, N4BP2, NSD2, PXMP2, CDYL, PORCN,
WNT5A, VEPH1, MINPP1, CHST11, SFXN4, UNK, FRMD4B, EPHX1, DST, GRID1, TENT5B, QARS1, GNAL, ITGA6, IP6K2, RETSAT, ANXA6, ATP5F1E

Down-regulated or lower (1198):
A2M, AACS, AADAT, AARS1, ABCA13, ABCA2, ABCA3, ABCA7, ABCC5, ABCD3, ABL2, ABR, ACACA, ACBD3, ACBD5, ACD, ACLY, ACOXL, ACSL5, ACSM3, ACTR3B, ADA, ADAM15, ADAR, ADARB1,
ADCY7, ADGRE5, ADGRG1, ADGRG6, ADIPOR1, ADSL, ADSS2, AGFG1, AGO2, AGPS, AGRN, AGTPBP1, AGTRAP, AHCTF1, AHCYL1, AHR, AHRR, AJM1, AK2, AKAP8, AKIRIN1, AKR7A2, AKT2, ALCAM, ALDH16A1,
ALDH1L2, ALDH6A1, ALDOC, ALPL, ALPP, AMPD2, ANGEL2, ANKRD11, ANLN, ANO2, ANO3, ANOS1, ANP32E, ANXA1, AP1G1, AP1S1, AP2A1, AP3D1, APP, ARF1, ARFGEF1, ARHGAP18, ARHGAP45, ARHGEF1, ARHGEF16,
ARHGEF9, ARID4B, ARID5B, ARK2C, ARMCX3, ARPC5, ASAH1, ASB9, ASF1B, ASL, ASNS, ASPH, ASPHD1, ASPM, ASPSCR1, ASS1, ATAD2, ATMIN, ATP10D, ATP1A4, ATP1B1, ATP5IF1, ATP6V0A4, ATP6V0C, ATP6V1B2,
ATPAF1, ATXN1L, AZIN1, B3GALT6, BACE1, BACE2, BASP1, BBLN, BBX, BCAT2, BCKDHA, BDNF, BET1, BICC1, BIRC3, BOP1, BRD7, BRIP1, BRWD1, BSDC1, BSG, BST2, BTBD2, BTBD3, BTF3L4,
BUB1, C1orf198, C21orf91, C2CD4D, C3, C4BPB, CA13, CAB39, CACNA2D1, CALD1, CAMK1D, CAP1, CAPN2, CAPZA1, CARM1, CASD1, CAV1, CBFB, CBX3, CBX5, CC2D1A, CCAR2, CCDC18, CCDC187, CCDC25,
CCDC97, CCN2, CCN3, CCN5, CCNF, CCNI, CCT5, CCT6A, CCT8, CCZ1B, CD109, CD44, CD46, CD47, CD55, CDC20, CDC34, CDC37, CDCA8, CDK14, CDK18, CDK6, CDKN2D, CDYL2, CEBPD,
CEMIP2, CENPF, CENPT, CES2, CFAP298, CFDP1, CFH, CHAF1A, CHCHD7, CHD4, CHMP4C, CHPF, CIRBP, CITED4, CLCC1, CLCN7, CLDN7, CLIC4, CLMP, CMPK1, CNKSR1, CNN2, CNNM4, CNOT1, CNST,
COBL, COG7, COL18A1, COL27A1, COL4A1, COL4A2, COL4A4, COL6A1, COL9A2, COLGALT1, COPA, COPB2, COPE, COPS5, CORO7-PAM16, COX19, COX6C, CPM, CPNE3, CPVL, CRACDL, CREB5, CREG1, CRIM1, CRTC1,
CRTC3, CRYBG3, CSDE1, CSF1R, CSGALNACT1, CSNK1G2, CTSL, CTTNBP2, CTTNBP2NL, CYB5B, CYBA, CYCS, CYLD, CYRIB, CYSRT1, CYTH2, CYTH3, DAB2, DAZAP1, DCAF13, DCAF6, DCTN5, DDA1, DDHD2, DDI2,
DDN, DDOST, DECR1, DEF8, DESI2, DFFA, DFFB, DHCR24, DHPS, DHX9, DIP2A, DLGAP3, DMPK, DMRT1, DMRTA2, DMWD, DNAH5, DNAJA3, DNAJB1, DNAJB4, DNAJC10, DNAJC11, DNAJC12, DNM2, DNMT1,
DONSON, DOT1L, DPP3, DPP7, DPY19L3, DPY19L4, DPYSL2, DSEL, DUSP16, DYNC1LI2, EARS2, ECHDC2, ECPAS, EDEM3, EDN1, EDNRA, EEF1A2, EEF2, EEF2K, EEIG2, EFEMP1, EFNB2, EFR3A, EGFR, EGLN1,
EIF2AK1, EIF3B, EIF3E, EIF3G, EIF3K, EIF4EBP1, EIF4G1, EIF4G3, EIF4H, ELAVL1, ELF3, ELK4, ELL2, ELOF1, ELOVL1, EMC10, EMC2, ENO1, ENO3, ENOX1, ENPP1, ENSA, ENTPD5, ENY2, EPB41L4A,
EPCAM, EPDR1, EPHA2, EPHX2, EPRS1, EPS8, ERCC2, ERI1, ERLIN2, ERN1, ERV3-1, ESAM, ESCO2, ESPN, ESRP2, ETF1, ETFB, ETV1, EXO1, EXOC8, EXOSC6, EXT1, EXTL3, EYA3, EYA4,
FAF1, FAM107B, FAM114A1, FAM120A, FAM171A1, FAM174C, FAM234A, FAM3C, FANCL, FARSA, FASN, FBL, FBN1, FBN2, FBXL17, FBXO17, FBXO2, FBXO32, FBXO44, FDPS, FERMT1, FHIP1A, FHOD1, FKBP14, FKBP15,
FKBP8, FKTN, FLVCR1, FLYWCH2, FNDC3B, FNTA, FOCAD, FOLR2, FOXN1, FOXO1, FPGS, FRRS1, FSCN1, FST, FSTL4, FTL, FUBP1, FUS, FYN, FZD6, GAD1, GALNT3, GAMT, GARRE1, GARS1,
GART, GDA, GDAP1, GDE1, GET3, GFPT1, GGCT, GGH, GGT1, GINS2, GLB1L2, GLCCI1, GLE1, GLG1, GLIS1, GLIS3, GLYR1, GNAI1, GNB1, GNB2, GNG11, GNG12, GNL2, GNPAT, GNPDA1,
GOLGA8S, GOLPH3, GOT2, GPAT4, GPNMB, GPR161, GPRC5A, GRAMD2B, GRN, GSDME, GSE1, GSPT1, GSTP1, GTF2B, GTF2I, GUSB, HACD4, HAPSTR1, HBE1, HDAC1, HDLBP, HEATR1, HEATR5A, HERPUD1, HES4,
HGSNAT, HIBADH, HLA-B, HMG20B, HMGCL, HMGN1, HMGN5, HNF4G, HNMT, HNRNPK, HNRNPM, HNRNPR, HNRNPU, HNRNPUL1, HOMER2, HOXA10, HOXA11, HPD, HPGD, HPS1, HS3ST5, HSBP1, HSD17B7, HSDL1, HSPB1,
HSPB7, HSPG2, IARS1, ICAM1, ID3, IER2, IER3, IER5, IFI30, IGF2BP1, IGF2BP3, IKBKB, IL27RA, IL32, ILF2, ILF3, IMPA1, INO80C, INPPL1, INTS1, INTS10, INTS7, INTS9, IPO9, IQCE,
IQGAP3, IRAK4, IRF2BP2, IRF3, IRF5, IRGQ, IRS1, ITFG1, ITGA1, ITGAD, ITGB3BP, ITGB8, JAG2, JAK1, JMJD8, JPH1, JPT2, JTB, JUND, JUP, KATNB1, KATNIP, KCNAB2, KCNJ18, KCNN4,
KCTD12, KCTD13, KDELR1, KDELR2, KDM5B, KEAP1, KHSRP, KIAA0040, KIAA0825, KIF22, KIF2C, KLB, KLHL21, KLHL36, KNOP1, KPNA6, KRABD5, KRCC1, KRI1, KYAT3, L1CAM, L3MBTL3, LACTB2, LAD1, LANCL1,
LAPTM4B, LARP1B, LDLR, LGR4, LIPH, LITAF, LMBR1, LMNB2, LMO7, LMTK1, LOC102724428, LOC112694756, LONP2, LOX, LPIN2, LPL, LRIG1, LRP12, LRRC41, LRRK1, LSM7, LTBR, LYPLA2, LYPLAL1, MAD1L1,
MAD2L2, MAGED2, MAK16, MAL2, MAN2B1, MAP3K1, MAP3K21, MAPK12, MARCHF6, MARCKS, MARCOL, MARF1, MAST4, MBNL3, MBTPS1, MCAM, MCCC1, MCL1, MCM3AP, MCM4, MCM7, MCTP1, MCTP2, MEAF6, MECOM,
MED25, MEF2D, MEGF8, MEGF9, METTL9, MFF, MFGE8, MFN2, MGRN1, MIA3, MICOS10, MIDN, MIER1, MIGA1, MINAR1, MINDY4, MKNK2, MLLT3, MPP7, MPV17L, MPZL1, MPZL2, MRAS, MRPL37, MRPL4,
MRPS6, MSRA, MTF2, MTHFD1, MTHFD2, MTHFR, MTHFSD, MUC13, MYBBP1A, MYCBP2, MYDGF, MYH14, MYLK3, MYO10, MYO1E, MYO5C, MYO9B, MYOM1, NAA16, NADK, NAE1, NALCN, NANS, NAPSA, NASP,
NCDN, NCOA7, NCOR1, NDC1, NDFIP2, NDUFAF6, NDUFB10, NDUFS7, NDUFV3, NECAP2, NEDD9, NETO2, NFAT5, NFE2L2, NFKB2, NFKBIZ, NID2, NINJ1, NIP7, NIPAL2, NIPAL3, NLRC5, NME7, NMRAL1, NNT,
NOC2L, NOLC1, NOMO1, NOMO2, NOP53, NOP58, NPNT, NPRL3, NQO1, NR1H3, NR2F6, NR4A1, NRARP, NRDC, NRXN3, NSMAF, NSMCE1, NSMF, NT5C2, NUDC, NUP133, NUP188, NUP210, NUP62, NUP93,
NUPR1, NUTF2, NWD1, NYAP2, OAZ1, OGFOD1, OGT, OLFML2B, OLR1, OMA1, ONECUT3, OPA3, OPN3, OR51B4, OR51B5, OSBPL9, OVGP1, OXCT1, OXR1, P3H1, P3H2, P4HA3, PABPC1, PABPC4, PALLD,
PARK7, PARP1, PARP4, PATJ, PCDHA11, PCDHAC2, PCM1, PCMTD1, PCNT, PCSK1, PCSK9, PDCD5, PDE10A, PDE3A, PDE4DIP, PDE7B, PDE8B, PDIK1L, PDLIM5, PDPK1, PDPR, PDXDC1, PDZK1IP1, PEBP1, PEG10,
PEPD, PEX2, PFDN2, PFKFB2, PFKL, PGM2, PHACTR4, PHGDH, PHKB, PIAS3, PIK3R2, PIK3R3, PIM3, PINK1, PIP5K1C, PITHD1, PKD1, PKMYT1, PKN1, PKN2, PKP2, PLA2G4A, PLAC8, PLCE1, PLK2,
PLOD3, PLPBP, PLPP5, PMM2, PNKD, PNKP, POGLUT1, POLD2, POLR2A, POLR2E, POLR2K, POLR3E, POMGNT1, PON2, PPAN-P2RY11, PPEF1, PPFIA3, PPIA, PPIP5K1, PPP1R37, PPP2R1A, PPP2R3A, PPP3CA, PPP3CC, PPT1,
PRC1, PRDM1, PRDM15, PRDX5, PRICKLE3, PRKCSH, PRKDC, PRMT1, PRMT7, PRPF38A, PRR12, PRR22, PRRC2C, PRRG4, PRSS21, PRSS23, PSAT1, PSKH1, PSMB2, PSMD8, PSMG1, PTBP1, PTDSS1, PTER, PTGS1,
PTGS2, PTPN14, PTPRD, PUM1, PVR, PZP, QSOX1, QTRT1, RAB2A, RAB3GAP2, RABAC1, RABL6, RAD23A, RAPGEF2, RASGEF1B, RAVER1, RBBP6, RBM10, RBM14-RBM4, RBM42, RBMS1, RCBTB2, RCC1, RCC2, RDH10,
RDH13, RELB, REXO1, RFTN1, RFWD3, RGS2, RHBDF2, RHOC, RIN3, RIPOR1, RNASE1, RND3, RNF115, RNF126, RNF144B, RNF19A, RNPS1, RORC, RPGRIP1L, RPL12, RPL13A, RPL28, RPL7, RPL8, RPRD2,
RPS15, RPS2, RPS27L, RPS6KA1, RPS8, RRN3, RRP1B, RSL1D1, RUNDC3B, RUSF1, RUVBL2, S100A4, SAE1, SAFB, SAFB2, SAMD4A, SARAF, SASS6, SBNO2, SCARA5, SCCPDH, SCLY, SCRIB, SDCBP, SDCCAG8,
SDF4, SEC14L3, SEC24D, SEC31A, SELENBP1, SELENOF, SELENOP, SELENOW, SEMA3C, SEPTIN2, SEPTIN7, SERBP1, SERINC5, SETDB2, SEZ6L2, SFPQ, SFT2D2, SGTA, SH2D1B, SH3GLB1, SH3RF2, SHCBP1, SHKBP1, SIGLEC1, SIPA1L2,
SIRT2, SLC16A6, SLC16A7, SLC16A9, SLC1A5, SLC25A1, SLC25A13, SLC25A23, SLC25A32, SLC27A2, SLC27A5, SLC2A5, SLC2A6, SLC30A7, SLC30A9, SLC35A3, SLC37A1, SLC38A1, SLC38A2, SLC38A5, SLC39A14, SLC5A3, SLC6A7, SLC6A8, SLC6A9,
SLC7A11, SLC7A6, SLC9A3, SLC9A8, SLCO4A1, SLF1, SLFN5, SLPI, SLTM, SMARCA4, SMARCC1, SMC5, SMG1, SMIM14, SNRNP70, SNTB2, SNX25, SOAT1, SOCS4, SON, SOX4, SPATC1L, SPINK13, SPINK5, SPMIP1,
SPNS3, SPPL2B, SPRTN, SQLE, SREK1, SRI, SRMS, SRRM1, SRSF1, SRSF10, SRSF11, SRSF2, SRSF4, SRSF7, SSR3, STAT5A, STAT6, STEAP3, STIL, STK26, STMN1, STRA6, STRN4, STX17, STXBP2,
STXBP3, SUN1, SUPT5H, SURF4, SVEP1, SYBU, SYCP2, SYMPK, TACSTD2, TAF1, TAF12, TAF2, TANK, TARS1, TAX1BP1, TBC1D24, TBC1D31, TBC1D9B, TBCB, TBCE, TBCEL, TBL3, TCEA2, TCF25, TCF7L1,
TCIRG1, TEKTIP1, TELO2, TENT4B, TERF2IP, TFAP4, TGFBR3, THBS1, THEM5, THOP1, TIMM13, TIMM44, TIPARP, TLCD4, TLE4, TLE5, TM4SF1, TM9SF4, TMCO1, TMED1, TMEM178B, TMEM192, TMEM259, TMOD3, TNFAIP2,
TNFAIP3, TNFRSF10B, TNFRSF10D, TNFRSF18, TNFSF9, TNKS, TNNI3, TNPO2, TNS3, TNS4, TOM1L1, TOMM20, TOMM40, TONSL, TOR3A, TOR4A, TOX, TP53, TPRA1, TRAF7, TRAM1, TRAP1, TRAPPC9, TRIM11, TRIM15,
TRIM28, TRIM38, TRIM5, TRIP10, TRIP13, TRIP6, TRIT1, TRMT13, TRMU, TRPS1, TSC1, TSC22D4, TSEN15, TSNAX, TSPAN13, TTC13, TTC3, TTF2, TTYH3, TUSC3, TXLNA, TXNDC12, TXNDC16, TYK2, U2AF1,
UAP1, UBA1, UBA2, UBAP2L, UBE2I, UBE4B, UBFD1, UBIAD1, UBQLN1, UBQLN4, UBR5, UBXN2B, UCHL5, UHRF1, UNC45A, UPF1, UQCR11, UQCRC2, UQCRH, URB1, URI1, UROD, USB1, USH1C, USO1,
USP24, USP25, USP32, USP48, USP7, UTP23, VAMP3, VASH2, VASN, VEGFA, VIPR1, VPS13B, VPS35, VPS4A, VSTM2A, VWA5A, WARS2, WASF2, WDR18, WDR4, WDR62, WDR70, WFDC1, WHRN, WLS,
XAB2, XPO7, XRCC1, XYLT1, YARS1, YBX1, YIPF2, YTHDF2, YTHDF3, YWHAG, YWHAZ, ZBTB21, ZBTB38, ZBTB4, ZC3H7A, ZCCHC14, ZDHHC7, ZFAND1, ZFHX3, ZFP69, ZKSCAN1, ZMIZ2, ZNF117, ZNF121, ZNF124,
ZNF146, ZNF207, ZNF253, ZNF260, ZNF281, ZNF331, ZNF496, ZNF525, ZNF529, ZNF569, ZNF574, ZNF616, ZNF623, ZNF675, ZNF704, ZNF804A, ZNF813, ZNF91, ZNHIT6, ZRANB2, ZXDB, ZYG11A, ZZZ3
